Organism: Homo sapiens
Source: Harmonizome dataset Carcinogenome Chemical Perturbation Carcinogenicity Signatures
Set type: small molecule perturbation
Association: gene-small molecule perturbation associations by differential expression of gene following small molecule perturbation
Measurement: gene expression by L1000 assay

Increased expression (26):
- HERC6 (HECT and RLD domain containing E3 ubiquitin protein ligase family member 6)
- CCNF (cyclin F)
- MYLK (myosin light chain kinase)
- CIAO3 (cytosolic iron-sulfur assembly component 3)
- CYCS (cytochrome c, somatic)
- ADRB2 (adrenoceptor beta 2)
- NOSIP (nitric oxide synthase interacting protein)
- CHMP6 (charged multivesicular body protein 6)
- CXCL2 (C-X-C motif chemokine ligand 2)
- MAP7 (microtubule associated protein 7)
- EPHB2 (EPH receptor B2)
- NFKBIE (NFKB inhibitor epsilon)
- GNAI2 (G protein subunit alpha i2)
- CSK (C-terminal Src kinase)
- HEBP1 (heme binding protein 1)
- HOXA10 (homeobox A10)
- ELAC2 (elaC ribonuclease Z 2)
- GNA15 (G protein subunit alpha 15)
- WDTC1 (WD and tetratricopeptide repeats 1)
- GATA3 (GATA binding protein 3)
- GPER1 (G protein-coupled estrogen receptor 1)
- ABCA3 (ATP binding cassette subfamily A member 3)
- ISG15 (ISG15 ubiquitin like modifier)
- MAP3K4 (mitogen-activated protein kinase kinase kinase 4)
- STXBP2 (syntaxin binding protein 2)
- RPS6KA1 (ribosomal protein S6 kinase A1)

Decreased expression (21):
LDHD, CCNB2, ST6GALNAC2, DNM1L, OXA1L, PECR, CCDC86, IARS2, CDKN1B, TXNDC9, IDH1, GET1, TCEAL4, SNX11, MYO5A, NUP93, AZGP1, EIF5, CASC3, ZNF586, GALE

Gene set: CRCGN014_HEPG2_3H:P16
2,4-dinitrotoluene 39.6 um perturbation at 3 h in HEPG2 (Carcinogenome)
